Set: CPC018 A375 6H-vesamicol-10.0
Species: Homo sapiens
Database: Enrichr library LINCS L1000 Chem Pert
Set type: genes differentially expressed after treatment with a drug or compound
Resource: https://clue.io/

Up-regulated or higher (24):
ALG6 DCAF11 DNMT1 GGCX IDH3A IGHM IL16 IQCK KARS1 KDM5B KIAA0894 KRT31 MVB12B P2RY14 P2RY2 PHKA1 PPFIBP2 PPIA PSMD10 QKI RBCK1 RBKS UBR7 USP15

Down-regulated or lower (11):
- AP1M2 (adaptor related protein complex 1 subunit mu 2)
- CAPZB (capping actin protein of muscle Z-line subunit beta)
- CPNE6 (copine 6)
- CTNND1 (catenin delta 1)
- DNAJC4 (DnaJ heat shock protein family (Hsp40) member C4)
- DPY19L2P2 (DPY19L2 pseudogene 2)
- FAM120A (family with sequence similarity 120 member A)
- HADHB (hydroxyacyl-CoA dehydrogenase trifunctional multienzyme complex subunit beta)
- KNOP1 (lysine rich nucleolar protein 1)
- MYDGF (myeloid derived growth factor)
- QTMAN (queuosine-tRNA mannosyltransferase)
